Organism: Homo sapiens
Source: Harmonizome dataset CM4AI KOLF21J CRISPRi Gene Perturbation Atlas
Set type: gene perturbation
Association: gene-gene perturbation associations by differential expression of gene A following perturbation of gene B
Measurement: gene expression by RNA-seq

Increased expression (224):
ASB9, MAGEC3, LTA, PRG2, TMEM119, GPR83, CYP4B1, HAL, STARD6, CCDC83, OPN5, KRTAP5-2, C9, NMUR2, OIT3, PCK1, PLB1, DYNAP, NLRP11, PATE3, KCNJ18, MLC1, LY6H, CD8A, VSIG2,
LRRC31, LY6G5C, ALLC, PRELP, IFNK, TGM2, TBX10, NXF2, LANCL3, CHRDL2, TSPO2, TRPC5OS, BARX2, KCNJ5, ANXA13, CDKN2B, WT1, ACTL10, PGBDF, OR5H2, LIPJ, TEX13A, DNMT3L, FPR1, SLC22A12,
FABP9, RNF17, CST11, NYAP2, SLC16A6, CEP295NL, CELA2A, HBZ, RIMBP3C, RLN3, KHDC3L, CLDN24, SPDYC, PRR18, DEFB124, NOTUM, GADL1, APOBEC4, PGC, UROC1, SIGLEC9, SIGLEC5, GRHL3, ADRB1, P2RX1,
PDCD1LG2, GFRAL, LOC124903372, UTS2R, ZC3H11D, FSHR, TEX12, TTC16, KLK15, SPATA31G1, ARMH1, MUC13, WNT7B, DRD2, C22orf42, COX6A2, B4GALNT2, GPR62, CSNK2A2IP, SLC36A2, OR56B2, CNR1, HPGDS, SPDYE14, KCNA4,
DPEP2NB, POU4F1, RAB6C, SLC25A31, SEL1L2, PSG8, BCL2L15, NOBOX, SOSTDC1, MAB21L1, TEX13C, C16orf78, HBG2, VAX2, RCVRN, PHOSPHO1, OTOR, ESAM, FIMP1, SMLR1, HSF4, ZNF479, TSPAN32, TBC1D21, MC5R,
AMER3, IQCF3, PPEF2, CCDC154, GNA15, SPINK9, KLF2, MINAR2, SCML4, SMIM23, CFAP119, TBXT, CERKL, CSTA, ZNF132, AVPR1A, GBP4, TMEM275, EDN3, C18orf63, TMEM271, GHR, PGBD1, B3GNT9, SDK1,
BIN3, MYO3B, PI4KB, RDH16, ALOX12, MITF, LY96, ARIH2, ZYX, H2AC21, NIN, YTHDC2, GH2, SPTBN5, H4C12, MAMDC4, NXPH4, ZDHHC11B, NFE2, MFAP4, AFG1L, SRRM4, ANKRD27, ZBED8, OIP5,
OPCML, ZNF540, DIMT1, STMN2, ASNS, CLASP1, XNDC1N, PEAK3, SMIM45, C1orf87, RNASEK, BMP7, IPO5, EPM2AIP1, GABRP, IHO1, ZNF611, SRBD1, PTGR1, CPNE2, VIPR2, AGA, FBRSL1, DGKA, MNT,
RXYLT1, ALAS2, ABCG2, CYSTM1, ACAP1, MARVELD3, HAUS8, ISG15, SF1, ZNF30, GOT1, TUBD1, CCNF, CITED4, ADCY3, TNS3, ZBTB7B, TTYH3, FSBP, DUSP14, CBX7, CCDC142, UBAP1L, DOCK4

Decreased expression (114):
IL2RB, TUBB8, ABCA10, ACKR3, SERPIND1, DCAF12L2, SMKR1, KLHL34, CDH15, LRRC74B, TNFSF10, TMEM45B, NAA11, R3HDML, ASCL3, GGN, ADAMTSL4, USP50, SPDYE2B, ARGFX, SERTAD2, RSPH10B, THPO, CFAP299, TRPC7,
FAIM2, PKD2L1, HLA-G, TEX53, MAP1A, PFN4, KLRF1, RPA4, FAM199X, SKIC2, INTS2, TERF1, ACER3, THOC2, NUAK2, SLC39A7, PSMD9, CEP97, HOMEZ, FYRD1, USP7, C1QBP, LRR1, IFT27, ZNF337,
RBM20, SFXN3, GALNT9, OAF, UBE2J1, C12orf42, RASIP1, DNAJB11, IPO4, ELP5, CMSS1, TSPYL1, NUBP1, RRP1B, HRH2, RTF2, SPEF2, SPINT1, STEEP1, VWA8, CFAP300, PLGLB1, CAMK2D, ICA1L, CLN8,
IGSF10, KAT2A, SPACDR, ANAPC15, USP8, RBM45, GABRR2, MROH6, LRRTM1, EPAS1, SERINC3, MRFAP1, ALDH2, LRP2, ZNF200, CHCHD1, SLC25A1, ECE2, HRC, ENC1, TMEM220, SH2D4A, RAN, POLK, COQ4,
TUBG1, STKLD1, YWHAG, ZNF747, LHX8, MARS2, ICE1, FGF19, FABP7, ALKBH2, OPRD1, GNB4, PCNP, CHLSN

Set: IFFO2
intermediate filament family orphan 2.  (NCBI Entrez Gene Database, 126917)
